GSK3B_knockdown_204_GDS4305
Homo sapiens, Harmonizome dataset GEO Signatures of Differentially Expressed Genes for Kinase Perturbations

Study: GDS4305
Link: http://www.ncbi.nlm.nih.gov/geo/query/acc.cgi?acc=GDS4305
Set type: kinase perturbation
Association: gene-kinase associations by differential expression of gene following perturbation of kinase
Measurement: gene expression by microarray

Increased expression (300):
MAP2K4, INSL6, NUBP1, IL5RA, DYNLRB1, NRG1, RPS20, TMCC1, RPS3A, RPS4X, MX1, PPP1R3D, AGR2, TTC38, PEG3, ITGA2B, DKK3, PRPF8, RPS24, VAT1, ATP6V0A1, PLEKHB2, KLHL4, KDM6B, BDKRB2,
ALPI, LRRC8B, ARL2, TEX13B, ATP6V1E1, STOM, LEFTY2, GREB1, EGFR, MAPK9, VPS45, FLRT3, LMO4, INTS11, AVL9, TMEM87A, PKP3, ZBTB35, TRAPPC9, ZNF771, ARMCX2, LOC145678, CALB1, TTC31, MTMR9,
GAD2, POLDIP2, ITGAV, GPRC5A, KIR3DX1, GRIK5, VPS13B, BCAN, MT2A, AVEN, ZNF484, ADAM22, LAMA4, GATB, SEC14L1, POU2F3, IL4R, SIPA1L1, CXCL9, LOC389768, TXN2, ACTR6, CNNM2, TRPV5, RAB21,
CD200, MYO3A, STAM2, CIRBP, ST8SIA3, SECTM1, FBXL14, INVS, GNG5, RHOD, AGRN, TULP4, ACAP2, RAC1, IGLJ3, H2AJ, PTEN, C8B, ABHD3, ZNF208, OPTN, YY1AP1, LOX, TMSB4Y, ARPC2,
ANKRD12, GGNBP2, ZNF148, STX7, PRND, ZFAND3, HOXD3, MAPKAPK5-AS1, FLJ20712, TMX4, ST8SIA1, TLR7, RNF32, FOLH1, SOX21, STAT3, LAPTM4A, FSCN2, CERS6, PKLR, CMPK1, KPNA1, PARP6, CST2, S100B,
WDR59, XAB2, RAP2C, MED13, CSHL1, DLG2, USP9Y, ABCC3, DHRS4, SLC17A3, EML3, PCDHA2, COL6A1, PDGFC, MYCBP2, SMAD1, ALDH3B2, COIL, MAST3, SEC63, RHOT1, PFKFB2, TIPARP, PGRMC2, PRKCSH,
GPC1, EDF1, RRAGC, PDK2, SSX2IP, RANBP6, RPS12, BLVRB, TES, SNX6, GPD2, CYB5R1, RPL19P9, PRMT2IP, CD28, PI3, TRAK2, AKAP17A, KCNJ2, ALG9, ARHGEF2, RAPGEFL1, TTTY1, CCL16, SNX15,
DYNC1H1, MRPL3, CYP1B1, LMNA, ANKMY1, RECQL5, ELOA2, NUCB1, GRIK4, BRINP2, CA9, TBX2, PDE4B, ZNF132, MUC4, NARS1, CRH, RALY, RNF7, HOMER2, TARBP2, GYPA, MMP11, GFUS, VKORC1,
ARG2, TJAP1, NIT1, KLHDC3, MAG, PON2, SMAP1, NMNAT2, KCNQ1, TMPRSS2, PYGB, SLC14A2, F13B, BTN1A1, STXBP3, RAI14, CHRNE, HS3ST2, RPL27, EXOSC9, RNGTT, GRIN2D, SDAD1, RTN4, TRIM44,
WIPF2, KHDRBS3, MTFR1, TNFRSF11B, IFNA5, SLC10A2, ABHD2, RMST, TFF3, MBOAT2, BCL9, FEZ2, KITLG, GALNT7, LGALS1, CD1E, MINDY3, FAM8A1, LRP10, TAX1BP3, FNDC4, PDLIM5, COL6A2, RAB14, SLC1A7,
FKBP1B, LORICRIN, ANGPT4, RAB7A, AOC1, SLC22A5, KCNIP2, HABP4, PIP5K1B, HSPB6, ADRA1B, CNKSR1, C19orf73, YRDC, ANKRD13C-DT, RUNX1T1, FGB, PKN1, YARS1, LDB3, EHF, ITGB8, ADGRL1, RPS13, LRRC8D,
NUP62CL, PSG5, MPZL2, MMP16, OR7C2, DLGAP1, MYD88, ALDH9A1, HACD2, CEBPD, KIR3DL3, HOMER1, HCP5, TESPA1, MMP24, CD6, SECISBP2L, TRIOBP, POLB, BAIAP2, RALYL, CLBA1, INA, SMURF2, ALG13

Decreased expression (300):
TPT1, WDR11, SUPT4H1, DSE, NUP205, DNAJC8, UBE4B, PAPOLA, CASP8AP2, GPR45, SRSF5, SEPTIN6, TRPM3, LAMP3, LOC57399, HTATSF1, NELFCD, TRIM31, MORN1, TYMS, APOBEC2, CCT4, RAB2A, TRRAP, SLC3A1,
RPL12, PCNA, PARP8, HHLA2, CRHR2, NUP155, PTHLH, TMEM258, CYLC2, CX3CL1, APOBEC3F, SEMA3D, MDH1, CNOT6, HNRNPA1, HDAC1, MRTO4, ZER1, SMCO4, MEAF6, LIFR, CUL4A, MAPKAPK5, ZNF750, ARMC1,
LSM4, SMYD3, MAP3K7, TTC39A, BMP7, RPS6, ETV1, MATN2, ARHGEF4, OR10H2, LRRTM4, OTUD7B, CASQ2, F12, SETDB1, STMN1, IL17B, COL9A2, EED, SYNM, MYL4, DMBT1, ITGB3BP, UGT2B4, HES2,
HAUS6, TRPC1, ANAPC1, NPR1, TRMT9B, DDX60, EMSY, CALD1, ITGB3, SSPN, MEIS3P1, ATXN10, TBC1D2B, RNF39, STS, GNRHR, MAD2L1, ERVH-6, ABLIM1, SMNDC1, KLHL24, TRAPPC8, HSPD1, PUM3, EBP,
TRIM45, CAPZA1, LGR4, KIR3DL2, NEBL, GNAS, TFAM, CAMKV, USP39, LINC01361, TAF6L, YWHAB, SMARCE1, PHF24, NDC1, PPIA, CDK9, KRT10, CACYBP, MAPKAPK3, MIF, HSF1, AK2, PCDHGB6, GNLY,
GAP43, RGS19, EIF4H, GPR20, LHCGR, THPO, U2SURP, GP2, ORC1, SNED1, KRT14, ENOPH1, DEK, ZNF227, EHD3, DEF6, SLC25A1, KATNA1, RRP7A, CCDC68, KCNG2, MCM6, AFF3, ZNF385D, CSTF2,
MRE11, KNL1, GBP1, FUBP1, NLGN1, HNRNPD, CDC42EP4, FBXO34, CNOT3, RPL7, SRP9, LBR, PTBP1, UBE3B, CCNH, NFKB1, PTPRB, SIVA1, TRIM23, TIGD6, TRAPPC2L, H2BC13, UBE3A, TRIM27, ODF1,
EPYC, SYNPO2L, GSTT1, XRCC6, RPP30, GHR, CLASP2, VPS53, PARVA, TEK, LARP6, RAB25, MRPS16, BTC, CCN5, P2RY4, C12orf43, GABBR2, PCNAP3, NTHL1, NDUFA8, KCNJ1, RXRB, HTR5A, ICAM5,
GADD45GIP1, NSMCE4A, GMNN, SEC14L4, WRN, MYO1E, GPR4, PCMTD2, MGAM, TLE5, SORCS3, MTCL2, LDHA, TINAGL1, SEPHS1, GSK3B, PHTF2, DDX41, UQCRFS1, USP53, HPGD, POLR2D, IGKC, CLIP3, CYCS,
CNKSR2, MYO7A, GLUL, WHRN, VPREB1, NTN3, CR1, COX7B, NDUFAF4, CHST3, PLEKHS1, MCF2L, HMGN1, PCP4, CES1P1, VSNL1, TNNI3K, XCL1, OR2C1, ZPR1P1, DIAPH3, CDC14A, MAB21L4, WDR83OS, PCDH11Y,
RANBP1, AGGF1, EDRF1, AMELY, NIN, IVD, PTPRF, PNMA8A, MLC1, FLNB, TAF7L, BBX, LRP1B, COX4I1, RMND5A, LIF, ADORA2A, MYH4, MNMIP1, ARGLU1, SIM1, NAB1, ZNF587, MCM7, CCDC51,
PNISR, PLAA, DHCR7, LOC79999, CSF2, TACR1, TMEM47, CHRM2, ATM, RPA3, H4C6, PRPF31, UNGP2, RIT2, RFPL3, BPESC1, LINC01482, TTPA, PDCD1, OTUD4, UGT1A4, F5, SEMA3C, IFNA2, DUT
